Organism: Homo sapiens
Source: Enrichr library LINCS L1000 Chem Pert Consensus Sigs
Set type: genes differentially expressed after treatment with a drug or compound
Resource: https://maayanlab.cloud/sigcom-lincs/#/Download

Up-regulated or higher (245):
ABCD3, ABHD6, ACAA2, ADCY1, ADIPOQ, ADRA2A, ALOX5AP, ANK2, APOD, AQP3, ARL5A, ARMCX2, ASPN, ATIC, AURKB, BAHCC1, BARD1, BCAS2, BICD2, BIRC5, BPIFA1, C4BPB, CA12, CALCA, CCDC69,
CCDC86, CCL19, CCL20, CCNE2, CD36, CD4, CDA, CDC25A, CDC7, CDCA3, CERK, CFI, CGA, CHRDL1, CHRNA9, CIDEA, CILP, CLTB, CNIH4, CPM, CRABP1, CREB1, CTSC, CTSH, CXCL14,
CYP26B1, CYP4B1, DCPH1, DDX39A, DEGS1, DNMT3B, DSC1, DSCC1, DSG1, DTL, EEF1A2, EEF1E1, EGR3, EIF1AX, EIF4E2, ELAC2, ERBB3, ESR1, EXOSC4, FASTKD3, FBLN1, FBXL12, FBXO28, FCER1A, FKBP5,
FLRT3, GAS1, GGCT, GINS2, GPER1, GPRC5A, GPX3, GPX7, GSTT1, GULP1, HAL, HEY1, HNRNPAB, HOXC10, HOXC6, HPGD, HSPA14, HSPB8, HTR3A, IDE, IFIT1, IGF1, IL1RAP, IL27RA, IL7R,
IMPA2, INAVA, IPO9, ISG15, ISOC1, ITGB1BP1, JPT1, KCNMB4, KRT1, KRT2, L1CAM, LAMP5, LAP3, LCE2B, LGALS2, LGALS3BP, LMNB1, LPCAT1, LPL, LRRC17, LSM5, LTBP1, LUM, LYN, MAFB,
MAMLD1, MAP2K6, MATN2, MCM10, MLLT11, MPZL2, MRPL20, MRPL3, MRPS11, MX2, MXRA5, MYH10, NAT1, NBPF10, NEFM, NELL2, NMNAT2, NOTCH2, NOTCH3, NPY1R, NREP, NSG1, NUP50, NUP85, NVL,
OAS1, OIP5, OLFM1, P2RX5, PCLAF, PCNA, PCOLCE2, PDGFD, PDGFRL, PDZK1, PELI1, PIK3C2B, PLAT, PLIN1, PLK1, PLN, PODXL, POLE2, POLR3K, POSTN, PRDX2, PSMA4, PSMA7, PUDP, RASL11B,
RBBP8, RGS5, RNASE6, RNF144A, RRM1, RUVBL1, S100A11, SALL2, SC5D, SCUBE2, SDC2, SEPHS1, SERPINA1, SERPINF1, SESN1, SLC19A2, SLC1A1, SLC20A1, SLC24A3, SLC6A14, SLCO2A1, SLCO4A1, SMC1A, SMPDL3A, SNRNP25,
SNTB2, SORD, SPC25, SPIB, SPINK1, SPINK5, SRD5A1, SRM, STS, STUB1, SUV39H1, TACC2, TCN1, TDG, TENT4A, TFDP1, TFF1, TFPI, TGFB3, THAP11, THBS2, THBS4, TIGAR, TIMM8B, TIMP4,
TLR4, TMEM126B, TMEM45A, TMPO, TMT1A, TRAPPC3, TRAPPC4, TTC39A, TUBB4B, TXNDC9, UCHL3, UCP2, WDR77, WFDC1, YWHAB, ZBTB16, ZC2HC1A, ZIC1, ZMAT4, ZWINT

Down-regulated or lower (242):
ABL1, ACTN1, ADM, AHCYL1, ALCAM, ALDH1A1, ALDH3A1, ALDH4A1, ALDH6A1, ANKRA2, ANO1, ANPEP, APLP2, APOE, AQP4, ARPP19, ASNS, ATF3, ATP9A, AUTS2, AXL, AZGP1, BLVRB, BPGM, BSG,
C1S, CA2, CAMK2N1, CAPN3, CARMIL1, CASC3, CAV1, CAV2, CBX7, CCL5, CD44, CD59, CD8A, CDC20, CDK17, CDKN1A, CHI3L1, CHI3L2, CLCN3, CLDND1, CNN3, COG5, COL6A2, COMT, CRAT,
CSAD, CSF3R, CSTA, CXCL5, CYP27A1, CYP2E1, CYP4F11, DDIT3, DDIT4, DEPP1, DKK3, DLK1, DNAJA3, DNAJB2, DNAJB9, DNAJC6, DRC9, DST, DUSP5, EFNB2, EHF, EIF5A, ELOVL5, EMX2, ENPP4,
ETHE1, ETNPPL, EYA2, FBXL7, FBXO11, FKBP11, FLNB, FTH1, FTL, GALNT7, GANAB, GATM, GC, GDF15, GLUD1, GLUD2, GLUL, GNG11, GPX1, GRB7, GSAP, GSDMB, GSDME, GYPC, GZMB,
GZMH, HBB, HBP1, HLA-A, HLA-B, HMGCS2, HMOX1, HP, HSPA2, HSPA8, HTATIP2, ID1, IFRD1, IGFBP2, IL2RB, IRF1, IRS2, ITGA6, ITGB4, JUNB, KCNJ2, KCNN4, KLHL24, KRT5, KRT6A,
KRT7, LAMP3, LARP6, LGALS1, LGMN, LGR5, LTBP3, LYST, MARF1, MED24, MGST3, MKNK1, MKRN1, MMP12, MMP9, MT1G, MXI1, MXRA7, MYB, MYLK, MYO5C, MYO6, MYRF, NCALD, NCF2,
NDRG1, NDUFV1, NFIL3, NKG7, NOP53, NR1D2, NR3C1, NRCAM, NTRK2, NUPR1, OSER1, P4HB, P4HTM, PADI2, PAN2, PBXIP1, PCK2, PDE4B, PEG3, PENK, PFKL, PGAP3, PHLPP1, PLAU, PLD3,
PLK2, PLPP3, POU4F1, PPM1A, PPP1R15A, PRAME, PRKCH, PROM1, PSAP, PSAT1, PSMD3, PTP4A1, R3HDM2, RALGPS1, RARRES1, RCBTB1, REG3A, RGCC, RGS3, RRAGD, S100A2, S100A8, S100P, SAT1, SCRG1,
SERPINB2, SERPINI1, SHC1, SIK1, SLC12A2, SLC16A1, SLC2A10, SLC3A2, SLC48A1, SLC7A1, SLC7A11, SMARCA2, SMURF2, SNAP25, SORBS2, SOX9, SPTBN1, SQOR, SQSTM1, SRC, SRGN, STARD3, STC2, SYT1, TARBP1,
TBX21, TBX3, TGFBI, TMEM259, TMEM268, TNFAIP3, TPD52L1, TPM2, TRIB3, TRIP6, TSC22D1, TSC22D3, TSPAN5, UBE2H, UBE2M, UCHL1, VCAM1

Gene list: Clonidine
